Organism: Homo sapiens
Source: Harmonizome dataset Carcinogenome Chemical Perturbation Carcinogenicity Signatures
Set type: small molecule perturbation
Association: gene-small molecule perturbation associations by differential expression of gene following small molecule perturbation
Measurement: gene expression by L1000 assay

Increased expression (11):
DYRK3, SNAP25, LAGE3, PLS1, ACAA1, LGMN, SYNGR3, NSG2, RAB21, APTX, STMN2

Decreased expression (7):
- HMG20B (high mobility group 20B)
- UFM1 (ubiquitin fold modifier 1)
- BID (BH3 interacting domain death agonist)
- PCNA (proliferating cell nuclear antigen)
- CDS2 (CDP-diacylglycerol synthase 2)
- ERBB2 (erb-b2 receptor tyrosine kinase 2)
- NAA16 (N-alpha-acetyltransferase 16, NatA auxiliary subunit)

Gene list: CRCGN016_MCF10A.TP53.M_24H:L13
1,2,3-trichloropropane 100.3 um perturbation at 24 h in MCF10A.TP53.M (Carcinogenome)
